Organism: Homo sapiens
Source: Enrichr library LINCS L1000 Chem Pert
Set type: genes differentially expressed after treatment with a drug or compound
Resource: https://clue.io/

Up-regulated or higher (62):
AAK1 ACKR4 ACTL7A ADH5 AKR1C2 ALDOC ALG12 ALOX5AP AP1S1 APOBEC3A ARHGAP33 ATRAID B9D2 BHLHE40 CACNG4 CACNG5 CAV2 CCDC9 CCR9 CDKN2D CLEC16A CREB1 CTNNA1 CYP1A2 CYP2A7P1
CYP2E1 DCAF11 DGAT1 DKK3 DNAH3 DNAJB2 DR1 DUSP22 ETV2 FOXC2 GRIN2D HDGFL3 HNRNPM HTR2C HTR5A ID4 IL22RA1 IMP4 JAG2 LMO4 NEU2 PECR PGAM1 PNP PSMB10
RELB RPS6KB1 RTN3 SLC25A46 TATDN2 TBC1D1 TCF12 TDRD3 UBQLN2 YME1L1 ZNF821 ZNF83

Down-regulated or lower (160):
ABHD2 ACOT13 ACTA1 ACTB ACTR5 ADAM5 ADCY1 ADRB2 AJAP1 ALAD ALOX12 ALOX12B AMD1 AMH ANKRD13C-DT ANKRD27 ANKRD36BP2 ANTXR1 ANXA3 ANXA5 AP4S1 APAF1 APPBP2 ARHGAP25 ARHGDIB
ARHGEF10 ARHGEF40 ARMC8 ARSB ASB1 ASB4 ATP5MJ ATP6AP2 ATP6V1D ATRX BAD BCL6 BECN1 BTN3A1 C2CD2 CACNA2D1 CALCRL CALR CCHCR1 CD47 CD6 CD84 CD86 CDC123 CDC16
CDH18 CDKL5 CENPA CES3 CHD3 CHKA CIC CLDN9 CMPK1 CNIH1 CNTLN COA1 COL4A6 COL5A1 COX7C CPNE3 CYP2D6 DAXX DBN1 DCAKD DEGS1 DENND3 DHX34 DLX4 DNAJA2
DNAJC9 DNPH1 DPY19L2P2 DSP DUSP3 DUSP4 DYNLL1 EED EGFR EIF4G1 ELK4 ELMO1 ESRRA FERMT2 FGF18 FGFR2 FKBP15 FLJ11292 FPR1 FRAT1 FRAT2 FUBP1 FUT2 FXYD3 GABRG2
GFI1B GK GLUL GMIP GML GMPR2 GNAS GNB3 GOLGA7 GPATCH3 GPR176 GPR25 GPX7 GRK3 GSTA1 GTF2A1 GUCA2B GUCY1A2 H2AC8 H2AZ2 H2BC5 H2BC9 HAMP HEBP1 HGF
HLF HLTF HROB IL1R1 JMJD6 KIFBP KNOP1 LAGE3 LRRC15 LSR ME2 MROH9 MYL9 NET1 NGRN NUSAP1 OXCT1 PAFAH1B3 PLXND1 PSME2 PTPRC PYGL RALA RPN1 RPS6KA1
SACK1E STAT5B STK25 TFDP1 TIMM17B TMEM258 TOR1A TUBB6 WIPF2 ZC2HC1C

Gene list: CPC016 MCF7 24H-aminopurvalanol a-10.0
